Gene set: Niacinamide-750 mg/kg in Water-Rat-Liver-3d
Species: Rattus norvegicus
Database: Enrichr library DrugMatrix
Set type: genes differentially expressed in rat or human cells and tissues after a compound
Resource: https://ntp.niehs.nih.gov/drugmatrix/

Up-regulated or higher (309):
Osbpl9 Prph Rad23b Hp Ets2 RGD1564906 Fcgrt Stac3 Anpep Vkorc1 Ndufb10 Cth Cpn1 Mpst Olig1 Sult1e1 Pdia3 Inmt Slc25a30 Hmga2 Hnrnpm Cyp3a23-3a1 Fbxw5 Ppp1r3c P2ry2
Abcb11 Tnf Decr1 Furin Mrps31 Ptpn21 Hacd2 Fah Pmvk Eci3 Zfp36l1 Tat Acads Cdip1 Klf9 Eif3a Sc5d Stard10 Pigr Snx3 Cyp2f4 Acadl Ephx1 Ppcs Ppp2ca
Mpnd Dynll1 Mfsd2a Isyna1 Cops6 Atf3 Btg2 Bckdhb Rbbp7 Tmem14c Acaa2 Sirt5 Pabir1 Akr7a3 Mrpl43 Cpt2 Ppp1r14a Inhbe Clta Gsta2 Rnase4 Alas1 G6pc1 Srrm2 Fetub
Nsdhl Ndufs7 Jun Cdipt Sqor Lcat Nit1 Hectd1 Plk2 Slc25a25 Slc25a3 Ctsh Clu Dgat2 Fgb Diaph1 Herpud1 Egfr Camsap2 Ndufv2 Bag3 Mrps12 Ibsp Acta2 Tubb4b
Slc39a4 Nudt4 Cyp2c6 Cideb Oplah Lrpprc Acaa1b Cyp7a1 Cyp2a2 CES5 Mvk Stmp1 Acox1 G0s2 Mvd Vtn Nfib Plbd2 Ldhal1 Ybx1 Azgp1 Pgk1 Apoa5 Ugt2b15 Isca2
Ak3 Gc Cp Chd7 Mbl1 Junb Nherf1 Wbp2 Eef2 Aox1 Cyp2c22 Fos Itih4 Stbd1 Rnps1 Trim28 Cxcl9 Rnf130 Adhfe1 Hspa8 Son Adtrp Ang Abcc6 Tgm2
Cuta Ebp Hypk Acss2 Serpina3c Wbp1l Cyb5b Apoc1 Plpp3 Zfp36 Hcfc1r1 Tpt1 Cyb5a Rbm8a Sod1 Psmc2 Lss Slc6a13 Psmc1 Cfl1 Gstm1 Kctd6 Fmo5 Serpina3m Taldo1
Macrod1 Akr1a1 C1qa Ifrd1 Tle5 Rbm25l1 Klf6 Ndufa3 Jup Chpt1 Creg1 Lman1 Gck Tmem97 C13h1orf115 Idi1 Abhd14b Glod5 Trib1 Fabp1 Tgoln2 Tprg1l Rpl29 Med1 Depp1
Serping1 Osgin1 Tmem150a Ehhadh LOC100125365 Swi5 Dyrk2 Hsd17b2 Alad Vps51 Fh Dcph1 Pck1 Fdft1 Agt Cldn3 Tsku Larp4b Secisbp2l Cyp1a2 Cnot10 Cxcl11 Acsl1 Cabs1 Eif4a1
Crat Gadd45a Pgrmc2 Chst10 Park7 Tagln2 Proc Lsr Adra1b Map2k5 Selenbp1 Hmgcr Reep6 Echs1 Etfb Aldh3a2 Tob2 Acsm2 HIST1H4B Cyp3a18 Pgam1 Oas1k Nr1h4 Ftcd Tst
Mgat1 Popdc2 Adh1c Sik1 Fads1 Mif Urod Apcs Mtarc1 Cox5a UGT1A6 Tnfsf12 Cbs Prodh2 Tmem176a Wdr83os Gdf15 Xylb Pkdcc C9 Fth1 Ik Pts Rab29 Gda
Msmo1 Enc1 Hsd17b10 Zfp638 Psmb7 Tcp1 Hadhb Dnajc3 Adora3 Id2 Psmd4 Ier2 Gypc Gstt3 Ddx24 Bach1 Pecr Cyp2e1 RGD1565157 Prelid1 Psmc5 Hspb8 Adamts1 Psmc4 Rpsa
Dcxr Sult1a1 Cd74 Kank1 Slc27a2 Pnrc1 Os9 Hrg Upb1

Down-regulated or lower (291):
Aadac, Acad8, Acadm, Acadvl, Acly, Acsl4, Adi1, Adra2b, Adss2, Akr1d1, Alb, Apoa1, Apoa2, Apoe, Atp5mc3, Atp5pb, Atp5po, Avpr1a, Baat, Babam2, Banf1, Bet1, Bkgd, Bnip3l, Bri3,
Bsg, Btbd2, Bzw1, C18h18orf32, C1qb, C1qbp, C2, C3, C4bpb, Ca3, Ca5a, Calm2, Canx, Carhsp1, Cbr4, Ccdc126, Ccl6, Ccz1, Cd1d1, Cd302, Cdc42, Cdc50a, Cdh1, Cdo1, Cela1,
Cfi, Cggbp1, Churc1, Cisd1, Clp1, Clpx, Cmbl, Cmc1, Cmpk1, Comt, Cops9, Cox14, Cox7a2l, Cox7b, Cpb2, Crem, Crym, Cstb, Cxcl12, Cyp2c11, Cyp51, Dctpp1, Ddc, Dhtkd1, Dio1,
Dmac1, Dmgdh, Dnajc15, Dpyd, Dpys, Dstn, Echdc2, Eef1b2, Ei24, Eif2s1, Eif2s2, Eif5, Emc3, Enpep, Enpp2, Ethe1, Fabp7, Fahd2a, Fbxo9, Fcna, Fkbp11, Fmo1, Gamt, Gbe1, Gdi2,
Gemin6, Gldc, Glmp, Gnmt, Gnpnat1, Grhpr, Grpel1, Gsta3, Gusb, Haao, Hao2, Hikeshi, Hmgb1, Hnrnpk, Hprt1, Hsbp1, HSD3B, Hspa5, Iah1, Ilk, Immt, Jtb, Kdelr1, Khdc4, Khk,
Pnp, Klkb1, Lage3, Lamp2, Lamtor2, Laptm4b, Ldha, Ldhd, Lias, Lmbrd1, LOC685548, Lrp1, Lrpap1, Lsm5, Ltap1, Maob, Mat1a, Mat2b, Mcee, Mgmt, Mgst1, Mlycd, Mmp14, Mpc1, Mrpl15,
Mrpl16, Mrpl28, Mrpl53, Mrps33, Mtarc2, Mtch2, Naxe, Ndufa5, Ndufaf3, Ndufb11, Ndufb8, Nedd8, Nit2, Nme2, Nnt, Nqo1, Nr1h3, Nrep, Nubp1, Orm1, Ostf1, Otc, P4hb, Pah, Pbld1,
Pcolce, Pdia4, Pdlim1, Pemt, Perp, Pfdn1, Pfdn5, Pfkfb1, Pgap2, Pgrmc1, Phb2, Pklr, Plg, Pmpca, Pnrc2, Polr2g, Pon1, Pop5, Ppa1, Prdx1, Prdx4, Prkd3, Psma6, Psmd5, Pttg1ip,
Pxmp2, Rab11a, Rab38, Rarres2, Rbis, Rbp1, RGD1561181, RGD1565889, Rpl10a, Rpl12, Rpl23, Rpl32, Rpl39, Rps10, Rps11, Rps15, Rps17, Rps19, Rps20, Rps8, S100a16, Sar1b, Scp2, Sdhd, Sec11a,
Sec11c, Sec22b, Sec23b, Selenof, Selenop, Selenow, Serf2, Serp1, Serpina10, Serpind1, Sert1, Sft2d1, Shmt2, Slc19a2, Slc2a2, Slc37a4, Slco2b1, Smim14, Smim7, Smpd1, Snw1, Sod2, Sparc, Spcs3, Spp2,
Ssr2, Ssr3, St3gal6, Stmn1, Sub1, SULT1C1, Sult2a1, Tacr1, Tbca, Timm10, Timm23, Tm4sf4, Tmbim6, Tmed10, Tmed2, Tmed7, Tmem205, Tmem218, Tmem256, Tmt1a, Tnfrsf9, Tram1, Trap1, Tsc22d1, Tspan12,
Txn1, Tyrobp, Ube2b, Ubl4a, Ugp2, Uqcc2, Uqcrc2, Uso1, Vegfa, Vps29, Washc3, Wdr11, Wfdc2, Yipf1, Zfand6, Zfyve21
